Organism: Homo sapiens
Source: Enrichr library LINCS L1000 Chem Pert
Set type: genes differentially expressed after treatment with a drug or compound
Resource: https://clue.io/

Up-regulated or higher (86):
- ABCD3 (ATP binding cassette subfamily D member 3)
- AFF1 (ALF transcription elongation factor 1)
- ALDH18A1 (aldehyde dehydrogenase 18 family member A1)
- ANK2 (ankyrin 2)
- ANKRD2 (ankyrin repeat domain 2)
- APAF1 (apoptotic peptidase activating factor 1)
- APMAP (adipocyte plasma membrane associated protein)
- ARL6IP1 (ARL6 interacting reticulophagy regulator 1)
- ATP5MJ (ATP synthase membrane subunit j)
- AURKA (aurora kinase A)
- BCL2L10 (BCL2 like 10)
- BSPRY (B-box and SPRY domain containing)
- BTN2A2 (butyrophilin subfamily 2 member A2)
- C1orf116 (chromosome 1 open reading frame 116)
- CACNA1I (calcium voltage-gated channel subunit alpha1 I)
- CACNB2 (calcium voltage-gated channel auxiliary subunit beta 2)
- CALM1 (calmodulin 1)
- CCND2 (cyclin D2)
- CD44 (CD44 molecule (IN blood group))
- CDC14B (cell division cycle 14B)
- CEP104 (centrosomal protein 104)
- CHMP6 (charged multivesicular body protein 6)
- CLEC16A (C-type lectin domain containing 16A)
- CORO1A (coronin 1A)
- DICER1 (dicer 1, ribonuclease III)
- DYRK2 (dual specificity tyrosine phosphorylation regulated kinase 2)
- ELAC2 (elaC ribonuclease Z 2)
- ENPP1 (ectonucleotide pyrophosphatase/phosphodiesterase 1)
- FN1 (fibronectin 1)
- GABBR2 (gamma-aminobutyric acid type B receptor subunit 2)
- GTF2E2 (general transcription factor IIE subunit 2)
- HEMK1 (HemK methyltransferase 1, mitochondrial release factors N(5)-glutamine)
- HSP90B1 (heat shock protein 90 beta family member 1)
- HSPA13 (heat shock protein family A (Hsp70) member 13)
- HSPH1 (heat shock protein family H (Hsp110) member 1)
- HUNK (hormonally up-regulated Neu-associated kinase)
- HUS1 (HUS1 checkpoint clamp component)
- IGHM (immunoglobulin heavy constant mu)
- ITCH (itchy E3 ubiquitin protein ligase)
- ITM2B (integral membrane protein 2B)
- KAT7 (lysine acetyltransferase 7)
- KCND3 (potassium voltage-gated channel subfamily D member 3)
- KCNK7 (potassium two pore domain channel subfamily K member 7)
- KHDRBS3 (KH RNA binding domain containing, signal transduction associated 3)
- KIF18B (kinesin family member 18B)
- LHFPL6 (LHFPL tetraspan subfamily member 6)
- LONP2 (lon peptidase 2, peroxisomal)
- LRTM1 (leucine rich repeat transmembrane protein 1)
- MAP4K1 (mitogen-activated protein kinase kinase kinase kinase 1)
- MELK (maternal embryonic leucine zipper kinase)
- MRPL24 (mitochondrial ribosomal protein L24)
- MSX1 (msh homeobox 1)
- NEU2 (neuraminidase 2)
- NPAS1 (neuronal PAS domain protein 1)
- NPAS2 (neuronal PAS domain protein 2)
- NPEPL1 (aminopeptidase like 1)
- NPM1 (nucleophosmin 1)
- NPR2 (natriuretic peptide receptor 2)
- NQO2 (N-ribosyldihydronicotinamide:quinone dehydrogenase 2)
- ODR4 (odr-4 GPCR localization factor homolog)
- PHGDH (phosphoglycerate dehydrogenase)
- PLEKHH3 (pleckstrin homology, MyTH4 and FERM domain containing H3)
- PLSCR2 (phospholipid scramblase 2)
- PLXNA1 (plexin A1)
- PPP1R14B (protein phosphatase 1 regulatory inhibitor subunit 14B)
- PPP1R7 (protein phosphatase 1 regulatory subunit 7)
- PRY (PTPN13 like Y-linked)
- PTK2B (protein tyrosine kinase 2 beta)
- PTPRF (protein tyrosine phosphatase receptor type F)
- REEP4 (receptor accessory protein 4)
- RFC5 (replication factor C subunit 5)
- RHOV (ras homolog family member V)
- RPA1 (replication protein A1)
- RPL18 (ribosomal protein L18)
- RREB1 (ras responsive element binding protein 1)
- SLC29A1 (solute carrier family 29 member 1 (Augustine blood group))
- SMYD3 (SET and MYND domain containing 3)
- SPINK2 (serine peptidase inhibitor Kazal type 2)
- TAF1A (TATA-box binding protein associated factor, RNA polymerase I subunit A)
- TM4SF1 (transmembrane 4 L six family member 1)
- TMEM106C (transmembrane protein 106C)
- TMEM97 (transmembrane protein 97)
- TSEN2 (tRNA splicing endonuclease subunit 2)
- WDR7 (WD repeat domain 7)
- ZNF329 (zinc finger protein 329)
- ZNF586 (zinc finger protein 586)

Down-regulated or lower (46):
- ACO2 (aconitase 2)
- ACYP2 (acylphosphatase 2)
- ADO (2-aminoethanethiol dioxygenase)
- ARFIP1 (ARF interacting protein 1)
- ATF6 (activating transcription factor 6)
- ATG3 (autophagy related 3)
- ATP2B4 (ATPase plasma membrane Ca2+ transporting 4)
- ATXN7L1 (ataxin 7 like 1)
- C1orf56 (chromosome 1 open reading frame 56)
- CACNB1 (calcium voltage-gated channel auxiliary subunit beta 1)
- CCL11 (C-C motif chemokine ligand 11)
- CD55 (CD55 molecule (Cromer blood group))
- CDHR1 (cadherin related family member 1)
- CEP83 (centrosomal protein 83)
- CHCHD7 (coiled-coil-helix-coiled-coil-helix domain containing 7)
- CLINT1 (clathrin interactor 1)
- CNTFR (ciliary neurotrophic factor receptor)
- COIL (coilin)
- COL19A1 (collagen type XIX alpha 1 chain)
- COQ8B (coenzyme Q8B)
- CROCCP3 (CROCC pseudogene 3)
- CSH1 (chorionic somatomammotropin hormone 1)
- DDX4 (DEAD-box helicase 4)
- DGKZ (diacylglycerol kinase zeta)
- DNAJC22 (DnaJ heat shock protein family (Hsp40) member C22)
- EDEM2 (ER degradation enhancing alpha-mannosidase like protein 2)
- EEF1D (eukaryotic translation elongation factor 1 delta)
- EIF3M (eukaryotic translation initiation factor 3 subunit M)
- ETV1 (ETS variant transcription factor 1)
- EYA2 (EYA transcriptional coactivator and phosphatase 2)
- FBXL5 (F-box and leucine rich repeat protein 5)
- FBXO11 (F-box protein 11)
- FGFR2 (fibroblast growth factor receptor 2)
- GATD3 (glutamine amidotransferase class 1 domain containing 3)
- GDPD5 (glycerophosphodiester phosphodiesterase domain containing 5)
- GLRA2 (glycine receptor alpha 2)
- HEG1 (heart development protein with EGF like domains 1)
- HLA-DMB (major histocompatibility complex, class II, DM beta)
- HSD17B12 (hydroxysteroid 17-beta dehydrogenase 12)
- IKBKE (inhibitor of nuclear factor kappa B kinase subunit epsilon)
- NALF2 (NALCN channel auxiliary factor 2)
- PPARG (peroxisome proliferator activated receptor gamma)
- SFN (stratifin)
- SORBS3 (sorbin and SH3 domain containing 3)
- STX1A (syntaxin 1A)
- STX4 (syntaxin 4)

Gene list: CPC012 SKB 24H-BRD-K86472598-10.0
